Set: Vinblastine (sulfate)_CFPAC-1
Species: Homo sapiens
Database: Harmonizome dataset Tahoe Therapeutics Tahoe 100M Perturbation Atlas
Description: Vinblastine (sulfate) perturbation in CFPAC-1 cell line (Tahoe Therapeutics)
Set type: drug perturbation
Association: gene-drug perturbation associations by differential expression of gene following drug perturbation
Measurement: gene expression by RNA-seq

Increased expression (100):
DST SAMD4A DTNA TRIO LAMC2 DCBLD2 LAMB3 AKAP12 LMO7 FUT8 BCAR3 BZW1 TANC2 THSD4 ITGA2 EXT1 PITPNC1 GRB10 SVIL MACF1 F3 ELL2 MAP4K4 ERRFI1 ZFAND3
ANKRD11 LPP MYO5B RASAL2 MMP7 PICALM YWHAZ TJP1 AGAP1 ITGA6 RUNX1 SUPT3H NHS TSC22D2 IGF2BP2 MAP1B AFF4 PARD3 IGFBP3 NR3C1 HMGA2 ALCAM ARHGAP5 CD55 SMURF1
MBOAT2 ETS1 NPEPPS DSG2 SPTBN1 INPP4B CAPN2 MAST4 SMYD3 RAD51B FMNL2 GFPT1 LAMA4 RASA2 BMAL2 AHNAK2 FAM13A HDAC9 ABL2 SIPA1L3 ITCH SAMD9 AK1 ASAP2 ATXN1
SEMA3C MYO1B MACC1 NEDD4L KLF7 RAB10 AKT3 FRMD6 ABCA1 ARHGAP21 BIRC6 FGD6 ZEB1 DSPP BACE2 KMT2C PLS3 NRG3 ABTB2 PHLDB2 TMCC3 UBE2E2 MYO1E IGF1R CDK17

Decreased expression (100):
- MT2A (metallothionein 2A)
- TMSB10 (thymosin beta 10)
- GAPDH (glyceraldehyde-3-phosphate dehydrogenase)
- UBC (ubiquitin C)
- PTMA (prothymosin alpha)
- ERO1A (endoplasmic reticulum oxidoreductase 1 alpha)
- RPL23 (ribosomal protein L23)
- EIF1 (eukaryotic translation initiation factor 1)
- FTL (ferritin light chain)
- MT1X (metallothionein 1X)
- B2M (beta-2-microglobulin)
- HLA-B (major histocompatibility complex, class I, B)
- LOC112694756 (uncharaterized LOC112694756)
- POTEF (POTE ankyrin domain family member F)
- NDRG1 (N-myc downstream regulated 1)
- RPL19 (ribosomal protein L19)
- RPS8 (ribosomal protein S8)
- ISG15 (ISG15 ubiquitin like modifier)
- RPS27A (ribosomal protein S27a)
- ENO1 (enolase 1)
- HSP90AB1 (heat shock protein 90 alpha family class B member 1)
- TPT1 (tumor protein, translationally-controlled 1)
- ACTG1 (actin gamma 1)
- RPS3 (ribosomal protein S3)
- S100A6 (S100 calcium binding protein A6)
- HLA-A (major histocompatibility complex, class I, A)
- VIM (vimentin)
- RPS19 (ribosomal protein S19)
- APLP2 (amyloid beta precursor like protein 2)
- RPLP1 (ribosomal protein lateral stalk subunit P1)
- RPL9 (ribosomal protein L9)
- PKM (pyruvate kinase M1/2)
- HMGA1 (high mobility group AT-hook 1)
- PABPC1 (poly(A) binding protein cytoplasmic 1)
- ATP1B1 (ATPase Na+/K+ transporting subunit beta 1)
- RPS29 (ribosomal protein S29)
- PCBP2 (poly(rC) binding protein 2)
- RPL37A (ribosomal protein L37a)
- PLAU (plasminogen activator, urokinase)
- RACK1 (receptor for activated C kinase 1)
- RPS12 (ribosomal protein S12)
- JUN (Jun proto-oncogene, AP-1 transcription factor subunit)
- LDHA (lactate dehydrogenase A)
- BRD2 (bromodomain containing 2)
- RPL34 (ribosomal protein L34)
- RPL31 (ribosomal protein L31)
- RPL5 (ribosomal protein L5)
- P4HB (prolyl 4-hydroxylase subunit beta)
- RPS23 (ribosomal protein S23)
- RPS17 (ribosomal protein S17)
- RPS21 (ribosomal protein S21)
- MT1E (metallothionein 1E)
- EEF2 (eukaryotic translation elongation factor 2)
- RPL35A (ribosomal protein L35a)
- SCD (stearoyl-CoA desaturase)
- COXFA4L3 (cytochrome c oxidase associated subunit FA4L3)
- ARL6IP1 (ARL6 interacting reticulophagy regulator 1)
- SLC38A1 (solute carrier family 38 member 1)
- TGM2 (transglutaminase 2)
- RPL11 (ribosomal protein L11)
- RPS25 (ribosomal protein S25)
- HSP90AA1 (heat shock protein 90 alpha family class A member 1)
- RPLP0 (ribosomal protein lateral stalk subunit P0)
- NPM1 (nucleophosmin 1)
- KRT8 (keratin 8)
- TMSB4X (thymosin beta 4 X-linked)
- RPS16 (ribosomal protein S16)
- EIF4A1 (eukaryotic translation initiation factor 4A1)
- CLDN4 (claudin 4)
- RPS14 (ribosomal protein S14)
- ELF3 (E74 like ETS transcription factor 3)
- RPL12 (ribosomal protein L12)
- CALR (calreticulin)
- RBCK1 (RANBP2-type and C3HC4-type zinc finger containing 1)
- HLA-E (major histocompatibility complex, class I, E)
- YBX1 (Y-box binding protein 1)
- ZFP36L1 (ZFP36 like 1 zinc finger CCCH-type)
- RPL28 (ribosomal protein L28)
- DDIT4 (DNA damage inducible transcript 4)
- P4HA1 (prolyl 4-hydroxylase subunit alpha 1)
- SLC2A1 (solute carrier family 2 member 1)
- RPS24 (ribosomal protein S24)
- TAGLN2 (transgelin 2)
- RPS5 (ribosomal protein S5)
- MYL6 (myosin light chain 6)
- CIB1 (calcium and integrin binding 1)
- MKNK2 (MAPK interacting serine/threonine kinase 2)
- S100A10 (S100 calcium binding protein A10)
- RPLP2 (ribosomal protein lateral stalk subunit P2)
- CCNL1 (cyclin L1)
- RPS6 (ribosomal protein S6)
- RPL37 (ribosomal protein L37)
- TXNIP (thioredoxin interacting protein)
- HNRNPA1 (heterogeneous nuclear ribonucleoprotein A1)
- RPL8 (ribosomal protein L8)
- KLF6 (KLF transcription factor 6)
- RPL36AL (ribosomal protein L36a like)
- IFITM1 (interferon induced transmembrane protein 1)
- MCL1 (MCL1 apoptosis regulator, BCL2 family member)
- CALM1 (calmodulin 1)
